Organism: Homo sapiens
Source: CM4AI KOLF21J CRISPRi Gene Perturbation Atlas, Harmonizome

Up-regulated genes (219):
ABCA4, ABHD11, ACBD4, ACOT7, AGR2, AGTR1, AICDA, ALDOC, ALLC, ALOX15, ANKRD30B, APOBEC3A, APOL4, AQP1, ARL14EPL, ARRDC2, ARSF, ARSH, ASB11, BACC1, BANF2, BCL2A1, BRIP1, C19orf47, C6,
C8orf90, CD2BP2, CDH5, CEP55, CFAP276, CHRNB3, CIITA, CIROZ, CLCA4, CLEC18A, CORT, COX8C, CPHXL, CRB1, CST4, CYP26B1, DCAF8L2, DCDC2, DEDD2, DLX2, DYDC2, ENTPD8, EZHIP, FADS2, FAM167A,
FAM228A, FAM81B, FAM90A26, FAM9B, FBXO47, FCGR2B, FGFBP1, FOXD1, FZD5, GALR2, GALR3, GARIN6, GAS2L3, GCM2, GDF2, GGT5, GHRH, GIP, GJA3, GLYAT, GNRH2, GOLGA8M, GPR149, GPR33, GRAP,
GREM1, HBB, HK3, HLA-DQA2, HTD2, HTR1E, HUS1B, ICAM2, IFI16, IL1R2, IL22RA1, IL36G, IL37, IMPG1, ING1, INIP, IQUB, KCND1, KCNE1, KIRREL3, KRT72, KRTAP21-2, LGALS3, LOC124906892, LRIT3,
LRRC14B, LRRC46, MAGEA12, MAGEA4, MAJIN, MAP3K19, MARVELD2, MBNL1, MDGA1, MEOX1, MICOS13, MIP, MLLT3, MPHOSPH9, MPP1, MPP4, MROH8, MSX2, MTHFS, MUC15, MUC17, MXD4, NAE1, NCF1, NPFF,
NPFFR2, NR5A1, NT5DC3, NUDT7, NWD1, NXNL1, OAS2, OR10G4, OR10H3, OR2AG2, OR51B5, OR51I2, OR52K1, OR5A1, P2RY2, PADI6, PAK1IP1, PCARE, PCDHB5, PCDHGB5, PCK1, PKD2L1, PLEKHS1, POTEF, POTEI,
PPBP, PPDPFL, PPHLN1, PRIMPOL, PSG1, PSMA8, PTGFR, PTPN20, PTPRC, PTPRT, PUS7L, RAB11FIP5, RAB44, RARB, RASA4B, REM1, RGPD3, RHBDD3, RHO, RNASE7, RNF115, RNF17, RPA4, RRP1, S100G,
SF3B4, SFR1, SFTPB, SIAH3, SLC17A8, SLC22A14, SLC39A2, SLC6A17, SLX1B, SMIM31, SMLR1, SNRPA, SNRPD3, SOSTDC1, SOX14, SOX18, SPDYE9, SPI1, SUN3, SYCP1, SYNGAP1, SYTL4, TAF5, TAS2R43, TCIM,
TIPE2, TMEM212, TMEM225B, TMPRSS15, TMPRSS7, TRIM50, TRIM55, TRIP13, TXNRD2, ULBP1, VCX3B, VEGFC, WFDC10A, ZC3H6, ZNF169, ZNF541, ZNF726, ZNF765, ZP2

Silenced gene: SYVN1
